Set: Fusidic acid_SW480
Species: Homo sapiens
Database: Harmonizome dataset Tahoe Therapeutics Tahoe 100M Perturbation Atlas
Description: Fusidic acid perturbation in SW480 cell line (Tahoe Therapeutics)
Set type: drug perturbation
Association: gene-drug perturbation associations by differential expression of gene following drug perturbation
Measurement: gene expression by RNA-seq

Increased expression (100):
- HNRNPA2B1 (heterogeneous nuclear ribonucleoprotein A2/B1)
- NKD1 (NKD inhibitor of Wnt signaling pathway 1)
- ITPR2 (inositol 1,4,5-trisphosphate receptor type 2)
- NAV2 (neuron navigator 2)
- WWOX (WW domain containing oxidoreductase)
- SLC1A5 (solute carrier family 1 member 5)
- NFAT5 (nuclear factor of activated T cells 5)
- YAP1 (Yes1 associated transcriptional regulator)
- SYT1 (synaptotagmin 1)
- INTS6 (integrator complex subunit 6)
- MSI2 (musashi RNA binding protein 2)
- SMURF2 (SMAD specific E3 ubiquitin protein ligase 2)
- TNS3 (tensin 3)
- SMAD3 (SMAD family member 3)
- RAD51B (RAD51 paralog B)
- SFPQ (splicing factor proline and glutamine rich)
- HNRNPH1 (heterogeneous nuclear ribonucleoprotein H1)
- ACTN1 (actinin alpha 1)
- HIVEP2 (HIVEP zinc finger 2)
- ACTN4 (actinin alpha 4)
- SAMD4A (sterile alpha motif domain containing 4A)
- MYH9 (myosin heavy chain 9)
- CHST11 (carbohydrate sulfotransferase 11)
- MACF1 (microtubule actin crosslinking factor 1)
- OGT (O-linked N-acetylglucosamine (GlcNAc) transferase)
- HUWE1 (HECT, UBA and WWE domain containing E3 ubiquitin protein ligase 1)
- PDE4D (phosphodiesterase 4D)
- ASPH (aspartate beta-hydroxylase)
- DST (dystonin)
- PTPN14 (protein tyrosine phosphatase non-receptor type 14)
- LMO7 (LIM domain 7)
- MAN1A1 (mannosidase alpha class 1A member 1)
- HDAC4 (histone deacetylase 4)
- PRELID2 (PRELI domain containing 2)
- TEAD1 (TEA domain transcription factor 1)
- TBL1XR1 (TBL1X/Y related 1)
- SPTAN1 (spectrin alpha, non-erythrocytic 1)
- SLC38A2 (solute carrier family 38 member 2)
- MGAT5 (alpha-1,6-mannosylglycoprotein 6-beta-N-acetylglucosaminyltransferase)
- SLC12A2 (solute carrier family 12 member 2)
- SNTB1 (syntrophin beta 1)
- DSPP (dentin sialophosphoprotein)
- GLI3 (GLI family zinc finger 3)
- HNRNPU (heterogeneous nuclear ribonucleoprotein U)
- PDLIM5 (PDZ and LIM domain 5)
- IMMP2L (inner mitochondrial membrane peptidase subunit 2)
- EGFR (epidermal growth factor receptor)
- ASAP1 (ArfGAP with SH3 domain, ankyrin repeat and PH domain 1)
- LRMDA (leucine rich melanocyte differentiation associated)
- ZNRF3 (zinc and ring finger 3)
- FAT1 (FAT atypical cadherin 1)
- RUNX1 (RUNX family transcription factor 1)
- MCC (MCC regulator of Wnt signaling pathway)
- EXOC4 (exocyst complex component 4)
- HSP90AA1 (heat shock protein 90 alpha family class A member 1)
- ROBO1 (roundabout guidance receptor 1)
- SMYD3 (SET and MYND domain containing 3)
- NOP56 (NOP56 ribonucleoprotein)
- EZH2 (enhancer of zeste 2 polycomb repressive complex 2 subunit)
- SEPTIN9 (septin 9)
- BMP5 (bone morphogenetic protein 5)
- DOCK5 (dedicator of cytokinesis 5)
- CTNNB1 (catenin beta 1)
- PCLO (piccolo presynaptic cytomatrix protein)
- CTDSPL (CTD small phosphatase like)
- ARGLU1 (arginine and glutamate rich 1)
- SDK1 (sidekick cell adhesion molecule 1)
- GALNT18 (polypeptide N-acetylgalactosaminyltransferase 18)
- FHIT (fragile histidine triad diadenosine triphosphatase)
- SIPA1L1 (signal induced proliferation associated 1 like 1)
- ADAM19 (ADAM metallopeptidase domain 19)
- ECT2 (epithelial cell transforming 2)
- RNF43 (ring finger protein 43)
- CEMIP (cell migration inducing hyaluronidase 1)
- STK38L (serine/threonine kinase 38 like)
- CEP112 (centrosomal protein 112)
- CENPF (centromere protein F)
- MAGI3 (membrane associated guanylate kinase, WW and PDZ domain containing 3)
- SYK (spleen associated tyrosine kinase)
- CTBP2 (C-terminal binding protein 2)
- MYO1D (myosin ID)
- RPL41 (ribosomal protein L41)
- GMDS (GDP-mannose 4,6-dehydratase)
- MAP4K4 (mitogen-activated protein kinase kinase kinase kinase 4)
- TRIO (trio Rho guanine nucleotide exchange factor)
- POLA1 (DNA polymerase alpha 1, catalytic subunit)
- TIAM1 (TIAM Rac1 associated GEF 1)
- VMP1 (vacuole membrane protein 1)
- COMMD10 (COMM domain containing 10)
- DOCK1 (dedicator of cytokinesis 1)
- CEP128 (centrosomal protein 128)
- PHLDB2 (pleckstrin homology like domain family B member 2)
- EIF4G2 (eukaryotic translation initiation factor 4 gamma 2)
- AFAP1L2 (actin filament associated protein 1 like 2)
- HNRNPM (heterogeneous nuclear ribonucleoprotein M)
- MT2A (metallothionein 2A)
- MYO10 (myosin X)
- ARID1B (AT-rich interaction domain 1B)
- CPNE1 (copine 1)
- TRA2B (transformer 2 beta homolog)

Decreased expression (100):
- GAPDH (glyceraldehyde-3-phosphate dehydrogenase)
- ROBO2 (roundabout guidance receptor 2)
- PABPC1 (poly(A) binding protein cytoplasmic 1)
- AKAP12 (A-kinase anchoring protein 12)
- ANXA2 (annexin A2)
- P4HA1 (prolyl 4-hydroxylase subunit alpha 1)
- POLR2A (RNA polymerase II subunit A)
- RPS6 (ribosomal protein S6)
- PHLDA1 (pleckstrin homology like domain family A member 1)
- KRT18 (keratin 18)
- PGK1 (phosphoglycerate kinase 1)
- KRT8 (keratin 8)
- TPM4 (tropomyosin 4)
- EIF1 (eukaryotic translation initiation factor 1)
- EEF2 (eukaryotic translation elongation factor 2)
- HSP90B1 (heat shock protein 90 beta family member 1)
- HMGA1 (high mobility group AT-hook 1)
- CCND1 (cyclin D1)
- VIM (vimentin)
- PERP (p53 apoptosis effector related to PMP22)
- PDGFA (platelet derived growth factor subunit A)
- ACTG1 (actin gamma 1)
- ESYT2 (extended synaptotagmin 2)
- SLC5A3 (solute carrier family 5 member 3)
- P4HB (prolyl 4-hydroxylase subunit beta)
- ITGA6 (integrin subunit alpha 6)
- HSPD1 (heat shock protein family D (Hsp60) member 1)
- LOC112694756 (uncharaterized LOC112694756)
- ITGB4 (integrin subunit beta 4)
- S100A10 (S100 calcium binding protein A10)
- EGR1 (early growth response 1)
- ERRFI1 (ERBB receptor feedback inhibitor 1)
- EZR (ezrin)
- GOLGA4 (golgin A4)
- MORF4L2 (mortality factor 4 like 2)
- FTH1 (ferritin heavy chain 1)
- NDRG1 (N-myc downstream regulated 1)
- GLG1 (golgi glycoprotein 1)
- RACK1 (receptor for activated C kinase 1)
- EMP1 (epithelial membrane protein 1)
- GNAS (GNAS complex locus)
- RPLP0 (ribosomal protein lateral stalk subunit P0)
- ATP5F1B (ATP synthase F1 subunit beta)
- ERO1A (endoplasmic reticulum oxidoreductase 1 alpha)
- HSP90AB1 (heat shock protein 90 alpha family class B member 1)
- NT5C3A (5'-nucleotidase, cytosolic IIIA)
- AHNAK (AHNAK nucleoprotein)
- RPS25 (ribosomal protein S25)
- ARF4 (ARF GTPase 4)
- NIPSNAP2 (nipsnap homolog 2)
- CANX (calnexin)
- GNPDA1 (glucosamine-6-phosphate deaminase 1)
- RPS24 (ribosomal protein S24)
- WASF2 (WASP family member 2)
- SLC2A3 (solute carrier family 2 member 3)
- BIRC6 (baculoviral IAP repeat containing 6)
- TMEM123 (transmembrane protein 123)
- RAB1A (RAB1A, member RAS oncogene family)
- CDH13 (cadherin 13)
- LDHA (lactate dehydrogenase A)
- ANO1 (anoctamin 1)
- EEPD1 (endonuclease/exonuclease/phosphatase family domain containing 1)
- RBPJ (recombination signal binding protein for immunoglobulin kappa J region)
- GCC2 (GRIP and coiled-coil domain containing 2)
- ZFR (zinc finger RNA binding protein)
- RLF (RLF zinc finger)
- ZMYND8 (zinc finger MYND-type containing 8)
- SEC31A (SEC31 homolog A, COPII component)
- TMEM41B (transmembrane protein 41B)
- DSTN (destrin, actin depolymerizing factor)
- RPL39 (ribosomal protein L39)
- RPLP1 (ribosomal protein lateral stalk subunit P1)
- PIBF1 (progesterone immunomodulatory binding factor 1)
- PDIA3 (protein disulfide isomerase family A member 3)
- MON2 (MON2 regulator of endosome-to-Golgi trafficking)
- KRT19 (keratin 19)
- ARID4B (AT-rich interaction domain 4B)
- GARS1 (glycyl-tRNA synthetase 1)
- CHCHD2 (coiled-coil-helix-coiled-coil-helix domain containing 2)
- PIK3C2A (phosphatidylinositol-4-phosphate 3-kinase catalytic subunit type 2 alpha)
- RPL27A (ribosomal protein L27a)
- UBC (ubiquitin C)
- RPL37 (ribosomal protein L37)
- KDM3A (lysine demethylase 3A)
- RPL12 (ribosomal protein L12)
- VOPP1 (VOPP1 WW domain binding protein)
- PELI1 (pellino E3 ubiquitin protein ligase 1)
- RIOK3 (RIO kinase 3)
- EPB41 (erythrocyte membrane protein band 4.1)
- SKAP1 (src kinase associated phosphoprotein 1)
- RPS5 (ribosomal protein S5)
- RPL7 (ribosomal protein L7)
- RPL11 (ribosomal protein L11)
- COPB1 (coat protein complex I subunit beta 1)
- RPL36A (ribosomal protein L36a)
- TAX1BP1 (Tax1 binding protein 1)
- DDIT4 (DNA damage inducible transcript 4)
- BTG1 (BTG anti-proliferation factor 1)
- LRRFIP1 (LRR binding FLII interacting protein 1)
- TMSB4X (thymosin beta 4 X-linked)
